Gene list: LJP005 MCF10A 3H-radicicol-3.33
Species: Homo sapiens
Database: Enrichr library LINCS L1000 Chem Pert
Set type: genes differentially expressed after treatment with a drug or compound
Resource: https://clue.io/

Up-regulated or higher (97):
FZD7, EFEMP1, NIBAN1, CHORDC1, HSPA8, PIR, JMJD6, CADM1, MAGT1, DNAJB4, XBP1, SERP1, AKR1B10, IGLL3P, IRF7, IGLV2-23, SEL1L, IGL, CACYBP, RRBP1, BAMBI, HSPA4L, SERPINH1, NUPR1, SLC31A1,
ARHGEF2, HMGCS1, P4HA2, GLRX, UCHL1, IGKV3-20, DNAJA1, MLLT11, ALDH3A1, HERPUD1, IGLJ3, SDF2L1, ME1, NQO1, HYOU1, BAG3, IGHD, SFTPC, IGHM, PDIA3, STC2, IGKV4-1, AUTS2, GARS1, GJA1,
HMOX1, SQSTM1, EPHX1, ALDH2, HSPA5, ABHD4, POU2AF1, HLA-DQA1, RAD9A, G6PD, USP7, MANF, FGG, CD163, SLC7A11, HSPH1, HSPA6, DNAJB9, AKR1C1, CDK2AP2, UGDH, HSP90B1, JCHAIN, PHGDH, OSER1,
FN1, MZB1, MAFB, IGLV3-19, GCLM, TXNRD1, IGKC, IFRD1, AKR1C2, GUSBP11, DDIT3, AKR1C3, NUCB2, DNAJB1, EIF2AK3, IGKV1-5, MICB, MAP1LC3B, LIMCH1, SUCO, SCD, HSPA1A

Down-regulated or lower (90):
- ADORA2B (adenosine A2b receptor)
- AMIGO2 (adhesion molecule with Ig like domain 2)
- APMAP (adipocyte plasma membrane associated protein)
- APOLD1 (apolipoprotein L domain containing 1)
- AREG (amphiregulin)
- ASAP2 (ArfGAP with SH3 domain, ankyrin repeat and PH domain 2)
- BAZ1A (bromodomain adjacent to zinc finger domain 1A)
- CAMK2N1 (calcium/calmodulin dependent protein kinase II inhibitor 1)
- CARD10 (caspase recruitment domain family member 10)
- CCN1 (cellular communication network factor 1)
- CCND1 (cyclin D1)
- CX3CL1 (C-X3-C motif chemokine ligand 1)
- DDIT4 (DNA damage inducible transcript 4)
- DLC1 (DLC1 Rho GTPase activating protein)
- DUSP4 (dual specificity phosphatase 4)
- DUSP6 (dual specificity phosphatase 6)
- EGR1 (early growth response 1)
- EGR3 (early growth response 3)
- EHD3 (EH domain containing 3)
- ELK3 (ETS transcription factor ELK3)
- EMP1 (epithelial membrane protein 1)
- EPHA2 (EPH receptor A2)
- EREG (epiregulin)
- ETS2 (ETS proto-oncogene 2, transcription factor)
- F2RL1 (F2R like trypsin receptor 1)
- F3 (coagulation factor III, tissue factor)
- FEZ1 (fasciculation and elongation protein zeta 1)
- FKBP5 (FKBP prolyl isomerase 5)
- GADD45A (growth arrest and DNA damage inducible alpha)
- GOLGA8A (golgin A8 family member A)
- HES1 (hes family bHLH transcription factor 1)
- HMGA2 (high mobility group AT-hook 2)
- HOXA10 (homeobox A10)
- HOXA5 (homeobox A5)
- IER2 (immediate early response 2)
- IER3 (immediate early response 3)
- IGFBP7 (insulin like growth factor binding protein 7)
- JADE2 (jade family PHD finger 2)
- KLF6 (KLF transcription factor 6)
- LAMB1 (laminin subunit beta 1)
- LAMC2 (laminin subunit gamma 2)
- LOC728855
- MAFF (MAF bZIP transcription factor F)
- MAGEA3 (MAGE family member A3)
- MET (MET proto-oncogene, receptor tyrosine kinase)
- MGLL (monoglyceride lipase)
- MSRA (methionine sulfoxide reductase A)
- MYC (MYC proto-oncogene, bHLH transcription factor)
- NFKBIA (NFKB inhibitor alpha)
- NRIP1 (nuclear receptor interacting protein 1)
- NT5E (5'-nucleotidase ecto)
- OSBPL10 (oxysterol binding protein like 10)
- P2RX5 (purinergic receptor P2X 5)
- PDE9A (phosphodiesterase 9A)
- PDGFA (platelet derived growth factor subunit A)
- PER1 (period circadian regulator 1)
- PHLDA1 (pleckstrin homology like domain family A member 1)
- PLAT (plasminogen activator, tissue type)
- PLAU (plasminogen activator, urokinase)
- PNMA2 (PNMA family member 2)
- PXDN (peroxidasin)
- RGS5 (regulator of G protein signaling 5)
- RHOBTB3 (Rho related BTB domain containing 3)
- RRS1 (regulator of ribosome synthesis 1)
- S100A2 (S100 calcium binding protein A2)
- S100A8 (S100 calcium binding protein A8)
- SATB1 (SATB homeobox 1)
- SERPINE1 (serpin family E member 1)
- SGK1 (serum/glucocorticoid regulated kinase 1)
- SIK1 (salt inducible kinase 1)
- SLC35G2 (solute carrier family 35 member G2)
- SOX11 (SRY-box transcription factor 11)
- SPOCK1 (SPARC (osteonectin), cwcv and kazal like domains proteoglycan 1)
- SPRY2 (sprouty RTK signaling antagonist 2)
- SPRY4 (sprouty RTK signaling antagonist 4)
- TCIM (transcriptional and immune response regulator)
- TFRC (transferrin receptor)
- TGFBR2 (transforming growth factor beta receptor 2)
- TIPARP (TCDD inducible poly(ADP-ribose) polymerase)
- TMEM158 (transmembrane protein 158)
- TMEM176B (transmembrane protein 176B)
- TNC (tenascin C)
- TOX3 (TOX high mobility group box family member 3)
- TRIB2 (tribbles pseudokinase 2)
- TSC22D1 (TSC22 domain family member 1)
- TSC22D3 (TSC22 domain family member 3)
- WEE1 (WEE1 G2 checkpoint kinase)
- ZBED2 (zinc finger BED-type containing 2)
- ZFP36 (ZFP36 zinc finger CCCH-type)
- ZFP36L2 (ZFP36 like 2 zinc finger CCCH-type)
